Cortisone-206 mg/kg in CMC-Rat-Heart-3d
Rattus norvegicus, Enrichr library DrugMatrix

Set type: genes differentially expressed in rat or human cells and tissues after a compound
Resource: https://ntp.niehs.nih.gov/drugmatrix/

Up-regulated or higher (317):
Itm2c, Hspb6, Usp2, Nedd4, Hypk, Ehd4, Slc25a20, P4ha1, Ndufb11, Ndufs7, Rrad, Qki, Raly, Bri3, Cavin1, Ldaf1, Tmed10, Ciao2b, Ugp2, Lman1, Sdhb, Hccs, Plbd1, Vps25, Cxxc5,
Napa, Rpl21, Mrps30, Pfkm, Hspa4, Bckdhb, Rock2, Fth1, Ndufb7, Snx2, Eef1b2, Tmbim6, Aifm1, Pcbp1, Podxl, Rbpms2, Cisd1, Kansl2, Tcea3, Ubl4a, Actr10, Mrps12, Sertad2, Tfrc, Cdk11bl1,
Cdc42ep3, Tmem147, Mrpl30, Atic, Phpt1, Mcee, Mrpl17, Igfbp6, Klc1, Ciapin1, Eef1g, Ndufa3, RGD1561181, Macrod1, Lmod2, Rxrg, Dnajb9, Itga7, Copz2, Ednra, Fh, Vdac3, Eif2s2, Atp5f1a, Ptpn11,
Armc10, Mrpl3, Psmd6, Atp5mc2, Tcp1, Chpt1, Cyp51, Ak3, Sh3bgr, Vmp1, Iftap, Rpl23, Acat1, Pdlim3, Rpl29, Mrpl21, Cbfb, Suclg1, Card19, Cd36, Larp7, Ndufaf8, Tomm22, Churc1, Hsbp1,
Ltap1, Pacc1, Ldhb, Aqp7, Rnase4, Pkig, Psme1, Sgcb, Pecr, Mmp14, Tmed2, Atp5f1c, Nme2, Clu, Rps15, Snrnp27, Ube2f, Mef2a, Bhlhe41, Stat3, Gnao1, Dynll1, Ccn2, Banf1, Pln,
Slc35f5, Dcph1, Mylk3, Lypla2, Ppa1, Tmem256, C1qbp, Ran, Stmp1, Osbpl9, Mrps16, Hmga2, Rbm8a, Rps10, Hibadh, Wdr83os, Aasdhppt, Mdh2, Timm17a, Bzw2, Dusp7, RT1-DMb, Rhot1, Rps19, Timm23,
Bola3, Park7, Fhl2, Pnpla2, Dnajc8, Selenop, Acsl1, Rps20, Ivns1abp, Txlnb, Copz1, Uqcrc2, Psma6, Ppp2r1b, Fhl1, HIAT1, Clp1, Phb2, Rps8, Sod1, Bcap31, Cops6, Bag2, Gpc1, Ldha,
Rbpms, Chmp5, Tceal9, Wls, Hspe1, Apoe, Tfg, Rps3a, Isg20l1, Trnt1, Polr2f, Prdx1, Yme1l1, Dst, Rpl35a, Psmc5, Atp5mc3, Ybx1, Cycs, Mdh1, Ndufb5, Cd63, Acyp1, Psmc1, Atp6ap2,
Calm3, Pitpnb, Tubb4b, Sdhd, Atp6v1f, LOC100910558, Tsc22d4, Cox6a2, Cox17, Etfb, Penk, Med1, Prps1, Mtx2, Ift43, Kdelr2, Swi5, Fitm2, Prdx2, Mrpl42, Ddx27, Psmd2, Atp5po, Tm9sf2, Rarres2,
St3gal6, Fech, Fmc1, Cav3, Gspt1, Slc25a4, Manf, Gbe1, Echs1, Bpnt1, Psmb7, Pdia3, Rpl10a, Atp5pb, Pofut2, Snw1, Rraga, Eif3h, Sumo3, Klhl41, Dram2, Rtl8a, Psmg1, Stard7, Fam174a,
Ppp1r14c, RT1-Da, Tmem134, Plpp3, Cacybp, Slc4a1ap, Thada, Rpsa, Arid2, Tbca, Psma2, Ndufs2, LOC690109, Ddx6, Zfand6, Cpne3, Ybx3, Plpbp, Coq7, Rnf7, Ddit4l, Arl2bp, Pmpca, Usp14, Akr1a1,
Anapc5, Mrpl41, Acot13, Tpm4, Idh3g, Cdc42, Mat2b, Rpl32, Rheb, Mrps7, Ints13, Pole4, Gyg1, Mrps18b, Dcxr, Fam162a, Plpp7, Pdlim1, Plekhb2, Atp5mc1, Cavin3, Galnt2, Tle5, Mrpl53, Mrfap1,
Auh, Sar1b, Hspa5, Uqcrh, Esd, Optn, Aldh6a1, Herpud1, Fcf1, Timm21, Ppp2ca, Zfp330, Sln, Msl2, Gja1, Ndufb10, Hddc3

Down-regulated or lower (283):
Nr0b2, Khdc4, Tmem41a, Spag9, Cops9, Luc7l2, Pabir1, Mybpc3, Nrbp2, Txnip, Rps11, Cidea, Trappc2, Irf2bpl, Vegfb, Col5a3, Slain2, Tnni3, Pdp1, Cav1, Hltf, Crat, Acads, Tmem14c, Sod2,
Lgals3bp, Cacna2d1, Arhgap21, Phldb1, Lamp1, Rab11fip5, Zfp219, Npc2, Ndufa10l1, Pdk1, Coa5, Ctbp1, Ldhal1, Cryab, Kgd4, Ankrd17, Sorbs2, Stmn1, Mrpl18, Ubr5, Tyrobp, Plat, Alas1, Csrp3, Acsl3,
Myl3, Ppp1r18, Nek7, Tmem126a, Tsen34, Pnrc1, Mrpl16, Ivd, Pan3, Pdk4, Hmgn3, Ppp1cb, Prph, Ikzf5, Dhrs7c, Nrep, Htra3, Ccdc80, Decr1, Zfp36l1, Guk1, Msrb1, Fbxw11, Slc12a7, Csde1,
Col6a3, Cd74, Gnb1, Prcc, Btbd10, Ltbp4, Dsp, Nfib, Glul, Sert1, Igfbp5, Tob2, Depp1, Eln, Arap1, Ptgr2, Srsf5, Kcnt1, Map1a, Phlda1, Dnaaf9, Ndrg4, Nnt, Shank3, Klf4,
Dlc1, Akt1, Mpnd, Eif2b4, Cpt1a, Atp1b1, Fkbp1a, Bag6, Mrps5, Gnpat, Sparc, Cops4, Hadhb, Wdr13, Dot1l, Miga2, Tie1, Brox, Rps6, Hrg, Ube2j2, Tln1, Dnaja2, Pttg1ip, Eif5,
Irf7, Ehd2, Dusp3, Rbis, Alpk3, Tfam, Ckm, Bsg, Anxa5, Scoc, Agrn, G3bp2, Tmod1, Cox7b, Vim, Tsc22d1, Nap1l4, Col6a1, Col2a1, Plec, Btg2, Dennd5a, Trak2, Urgcp, Rsrc2,
Chkb, Anp32e, Myadm, Ets1, Xirp1, Psma4, Cnot8, Inpp5a, Mfn2, Rhoa, Nek9, Btbd1, Rpl6, Nexn, Mmp15, Srsf11, Plcg1, Fermt2, Tagln2, Bcas2, Eef2, Bola1, Samm50, Zcchc7, Dync1li2,
Ccdc141, Ibsp, Acadl, Lmcd1, Spink8, Ccng1, Sptbn1, Slc4a3, Hadh, Cpt1b, Mgll, Mrps35, Sulf2, Zdhhc16, Mpc1, Flna, Tmem38a, Ppif, Jam2, Myh9, Dennd2b, Rpl10, Acox1, Gclm, Smad5,
Lamb2, Mrps31, Map4k3, Enc1, Atp5f1d, Hcfc1r1, Rbm39, Actn2, Sparcl1, Pacsin2, Rab24, Ppp1r3c, Zeb1, Nid2, Grpel1, Cox5a, Use1, Zc3h15-ps3, Immt, Hspa8, Aoc3, Mbd3, Pklr, Nlgn2, Septin4,
Pxmp4, Babam2, Chchd3, Gpihbp1, Popdc2, Acadvl, Mtus1, Slc38a2, Bmal1, Acta1, Vegfa, Tns1, Spop, Psmc2, Vps51, Prodh1, Ccni, Ppfibp1, Alas2, LOC120101643, Cox8b, Obscn, Col4a1, Kcna2, Adgre5,
Slc16a1, Med25, Col4a5, Hipk1, Hrc, LOC100125365, Npm1, Wbp1l, Marchf6, Hk1, Selenow, Hprt1, Cdv3l1, Mgp, Psme4, Cs, Tpd52l1, Tacr1, Chd4, Tcf4, Hspb7, Mrps23, Scn7a, Plbd2, Sorbs1,
Pgam1, Nisch, Clk4, Adora3, Glod5, Cdkn1a, Fabp4, Ywhah
